Organism: Homo sapiens
Source: Harmonizome dataset LINCS L1000 CMAP CRISPR Knockout Consensus Signatures
Set type: gene perturbation
Association: gene-gene associations by differential expression of gene A following perturbation of gene B
Measurement: gene expression by L1000 assay

Increased expression (249):
S100A8, S100A9, CXCL8, S100A7, PI3, S100P, KRT23, DEFB1, TCN1, CSTA, BEX1, TRIM29, MUC5B, SLPI, FXYD3, SERPINB3, ZIC1, CXCL5, CXCL1, KRT6A, LCN2, SERPINB5, CEMIP, CA2, KLK6,
TFRC, GATM, DDX11, RHCG, SPRR3, TUBB2A, S100A12, SERPINB4, MT1X, RCAN1, S100A14, CLDN10, SPRR1B, SERPINB2, STC1, NEBL, MGLL, TRIB2, LMO2, POU2AF1, IGFBP5, ROBO1, PITX1, CRISP3, TNC,
HSPA2, KRT6B, LY6D, TFF1, KRT13, DKK1, MEIS1, PRR7, COL15A1, VSNL1, SCEL, UCP2, C14orf132, CALML5, CEACAM5, CDH2, MYB, CALML3, HSPB1, SLC6A14, TYRP1, MAL, KLK10, PROM1, INSR,
MX2, ALDH1A3, PRAME, CA12, CNTN1, KRT16, MT2A, LTF, GPX2, POPDC3, WNT5A, SEMA3B, FOXD1, PITX3, ARHGAP32, SPRR2B, PSCA, MAB21L2, SATB2, SLC2A10, EMX2, SERPINA5, MAGEA3, RRAGD, CSRP2,
SPRR1A, EHBP1, TPPP3, IFI27, SDC1, MEN1, TPBG, SH3YL1, TFF3, IL1RN, KRT14, FCGBP, ACKR3, CFB, BAMBI, SPINK5, GAS1, VLDLR, F3, AHNAK2, C3, SPRY2, RUNX1, DST, RPS4Y1,
KLF6, CTSV, STMN2, ADAMTS1, EYA2, KLK11, ATP1A1, ALDH3A1, CRNN, MX1, OXA1L, CLCA4, VCAM1, KYNU, KLK7, PODXL, CLTB, MAGEA12, CXCL12, ISG20, CEBPB, NPTX2, MT1H, TPM4, MUC5AC,
BIK, PLCB4, CD74, DNAJB9, AHSA1, GPI, TMPRSS4, MARCKS, ZNF185, GMDS, GOLT1B, MAB21L1, IL6, TGFA, DAAM1, ENPP2, TNFAIP3, OGDHL, LOXL2, BTG1, GUCY2C, SNAP25, SRPX2, HCK, KRT15,
TWIST1, NRCAM, SLC39A14, TTC9, VTN, PLPP2, MB, ASS1, TRIM22, SPON2, SLC12A2, CST6, TUBB2B, SLC39A8, WFDC2, PFKFB3, CRCT1, LYPD3, EGR3, MT1HL1, MREG, CEACAM6, ELOVL2, BBOX1, TST,
PERP, ENOPH1, ST13, SLURP1, CFI, ALDH3B2, JARID2, KLF2, TUBB6, ATF3, KLK8, BCL2A1, S100A11, PPIF, EPHA2, DHDDS, RND3, CLCA2, CYB5R2, CCL20, MYBL2, NFASC, AVEN, LOX, COL21A1,
SERPINA3, POLDIP2, IKZF1, CYP27B1, DNAJC6, SELENOP, EDN3, DLK1, F12, APLP1, DSC2, HMOX1, ELANE, COG7, RANBP9, SPINT1, OXTR, XAF1, DAXX, SFN, SMAGP, RNH1, HSPH1, KIF2C

Decreased expression (249):
ZNF589, CASP10, SIRT3, ARG2, XIC, CCND2, CD52, FRZB, CPA3, NDNF, TPSAB1, ZBTB20, MICAL2, GIMAP4, DEGS1, CYBRD1, SCUBE2, PDE4D, IL10RA, HOPX, BCHE, DAPK1, NKX2-1, CHKB, LMO3,
ENC1, MAOA, HAT1, LSM5, CXCL13, TMSB15A, GIMAP6, FHL1, TXNIP, GZMK, MEF2C, NPR3, CPB1, GZMA, MARCHF1, KRT18, CCDC86, GATA2, GUSBP3, NLRP2, LGALS1, CCR5, KLK2, ITM2A, SNX1,
HSD17B6, CD8A, NELL2, NTAN1, IQGAP2, MYH11, CLEC10A, SFTPA2, ENPP1, NR2F1, SFTPB, TMEM158, ALOX5, PDGFC, ACACA, TGFB1, ABCG2, CITED1, RASL12, GPR171, APOC1, FBP1, ARPP19, CTSK, PCP4,
EDNRA, CSGALNACT1, PDE4B, AKR1B1, TARP, SH3BGRL, DCXR, CDKN1B, IFT57, ABAT, PLN, KCNAB1, UBB, NDRG3, ACAT2, TRIB3, SFRP4, OAZ3, CHIT1, COL4A5, DPP4, GNG10, RAB20, TBL1X, PAGE4,
TNIK, LPIN2, GLS, CAMK1, ADGRF5, CTSW, SPIN1, SCN3A, TBX3, COL10A1, C1orf115, TMPRSS2, G3BP2, KDR, TIE1, KLHL23, CAVIN1, ATP8B1, PRKACB, RNASE1, PRELP, USP7, TMEM106C, GNPTAB, AKAP7,
NBL1, CPE, TSPAN7, GALNT11, DPYSL3, COL4A3, PIN1, GPR65, ZNF124, KLK3, MARCHF8, COL4A6, CCL4, PTP4A2, PDE10A, FXYD6, SFTPD, WT1, P2RY14, CTSZ, OSBPL10, DYRK3, NECTIN3, STAT4, CDC42EP3,
SRC, LPAR6, ACOT9, SLC16A1, TIMP1, XCL1, SNX10, CISH, ID1, SNTB2, GCLC, CANT1, MRPL9, PGC, DOCK4, HMGN4, TFEC, THAP11, STK10, MALL, METTL5, LGALS2, CXCL9, KLF5, ECI2,
CAV1, RRAS2, IFT74, CERS4, IGSF6, DHRS11, FXYD5, EGR2, CBS, TES, PRKCB, LARS1, TNS1, ELN, NDUFB6, ZNF532, RARRES2, SAMSN1, CAVIN2, FASN, MXRA7, ARHGDIB, CILP, CCL8, DYSF,
KIF5B, PLA2G7, PRKCZ, TRAPPC3, NFATC3, CD151, REEP1, NVL, PON3, CCL5, CYRIA, GIMAP5, SI, JCHAIN, ALOX15B, NFAT5, HDC, RAD21, CHMP6, ATP8A1, MYBL1, PDE8B, DCLK1, GGT1, PPM1B,
PDE4A, FN1, TMEM80, PEA15, ZEB1, NAAA, KIF20A, ITGBL1, EXT1, IFNG, RAB3B, RNPS1, ZNF22, MTMR11, STON1, TFAM, MARCHF2, SUSD5, DENND5A, CD48, CGA, PBXIP1, NR1H3, RPS6KC1

Set: SMPD1
sphingomyelin phosphodiesterase 1, acid lysosomal. The protein encoded by this gene is a lysosomal acid sphingomyelinase that converts sphingomyelin to ceramide. The encoded protein also has phospholipase C activity. Defects in this gene are a cause of Niemann-Pick disease type A (NPA) and Niemann-Pick disease type B (NPB). Multiple transcript variants encoding different isoforms have been identified. [provided by RefSeq, Jul 2010] (NCBI Entrez Gene Database, 6609)
Link: https://ncbi.nlm.nih.gov/gene/6609
